Organism: Homo sapiens
Source: Harmonizome dataset Carcinogenome Chemical Perturbation Carcinogenicity Signatures
Set type: small molecule perturbation
Association: gene-small molecule perturbation associations by differential expression of gene following small molecule perturbation
Measurement: gene expression by L1000 assay

Increased expression (29):
- ABCC5 (ATP binding cassette subfamily C member 5)
- CDPF1 (cysteine rich DPF motif domain containing 1)
- MOK (MOK protein kinase)
- BACE2 (beta-secretase 2)
- GPER1 (G protein-coupled estrogen receptor 1)
- HERC6 (HECT and RLD domain containing E3 ubiquitin protein ligase family member 6)
- LCN2 (lipocalin 2)
- BLCAP (BLCAP apoptosis inducing factor)
- CEBPD (CCAAT enhancer binding protein delta)
- DIPK1A (divergent protein kinase domain 1A)
- MEST (mesoderm specific transcript)
- INPP4B (inositol polyphosphate-4-phosphatase type II B)
- INPP1 (inositol polyphosphate-1-phosphatase)
- LOC122526780 (uncharacterized LOC122526780)
- CNPY3 (canopy FGF signaling regulator 3)
- CCP110 (centriolar coiled-coil protein 110)
- DNAJB2 (DnaJ heat shock protein family (Hsp40) member B2)
- FPGS (folylpolyglutamate synthase)
- SFTPB (surfactant protein B)
- ATP11B (ATPase phospholipid transporting 11B (putative))
- AXIN1 (axin 1)
- STIMATE (STIM activating enhancer)
- H2BC12 (H2B clustered histone 12)
- SPTLC2 (serine palmitoyltransferase long chain base subunit 2)
- ABHD4 (abhydrolase domain containing 4, N-acyl phospholipase B)
- CHN1 (chimerin 1)
- NUDT9 (nudix hydrolase 9)
- TEX10 (testis expressed 10)
- TP53 (tumor protein p53)

Decreased expression (32):
IARS2 ST6GALNAC2 GNAS HERPUD1 OXA1L PSRC1 SLC7A5 CSK HSD17B11 TRIB3 NGRN MELK ITGAE CRELD2 LDHD ANO10 PLEKHJ1 PLK1 RSU1 TCTN1 PKIG DERA ZMIZ1 EIF5 OXSM
TLR4 STAMBP MYBL2 CDK1 FASTKD5 VAT1 NNT

Set: CRCGN009_HEPG2_24H:N23
auramine-o 2.48 um perturbation at 24 h in HEPG2 (Carcinogenome)
